Entecavir (monohydrate)_SW1417
Homo sapiens, Harmonizome dataset Tahoe Therapeutics Tahoe 100M Perturbation Atlas

Entecavir (monohydrate) perturbation in SW1417 cell line (Tahoe Therapeutics)

Set type: drug perturbation
Association: gene-drug perturbation associations by differential expression of gene following drug perturbation
Measurement: gene expression by RNA-seq

Increased expression (100):
- PTMA (prothymosin alpha)
- CTNNB1 (catenin beta 1)
- DCBLD2 (discoidin, CUB and LCCL domain containing 2)
- CCND1 (cyclin D1)
- HSP90AA1 (heat shock protein 90 alpha family class A member 1)
- KRT8 (keratin 8)
- RBM39 (RNA binding motif protein 39)
- HNRNPA2B1 (heterogeneous nuclear ribonucleoprotein A2/B1)
- HNRNPU (heterogeneous nuclear ribonucleoprotein U)
- HSP90AB1 (heat shock protein 90 alpha family class B member 1)
- HSPD1 (heat shock protein family D (Hsp60) member 1)
- FXR1 (FMR1 autosomal homolog 1)
- MATR3 (matrin 3)
- ARL6IP1 (ARL6 interacting reticulophagy regulator 1)
- NAMPT (nicotinamide phosphoribosyltransferase)
- EIF4G2 (eukaryotic translation initiation factor 4 gamma 2)
- SLC20A1 (solute carrier family 20 member 1)
- SQSTM1 (sequestosome 1)
- ANXA2 (annexin A2)
- RAB1A (RAB1A, member RAS oncogene family)
- GLS2 (glutaminase 2)
- RAD21 (RAD21 cohesin complex component)
- MKLN1 (muskelin 1)
- SPAG9 (sperm associated antigen 9)
- CALM2 (calmodulin 2)
- KRT18 (keratin 18)
- TRA2A (transformer 2 alpha homolog)
- YWHAZ (tyrosine 3-monooxygenase/tryptophan 5-monooxygenase activation protein zeta)
- NCOA3 (nuclear receptor coactivator 3)
- NPM1 (nucleophosmin 1)
- KMT2E (lysine methyltransferase 2E (inactive))
- CSNK1A1 (casein kinase 1 alpha 1)
- PABPC1 (poly(A) binding protein cytoplasmic 1)
- CCNL1 (cyclin L1)
- STT3B (STT3 oligosaccharyltransferase complex catalytic subunit B)
- ZNF292 (zinc finger protein 292)
- LMTK2 (lemur tail kinase 2)
- ACSL3 (acyl-CoA synthetase long chain family member 3)
- MBOAT2 (membrane bound glycerophospholipid O-acyltransferase 2)
- CTNNA1 (catenin alpha 1)
- HBP1 (HMG-box transcription factor 1)
- DNAJC5 (DnaJ heat shock protein family (Hsp40) member C5)
- PTK2 (protein tyrosine kinase 2)
- NPTN (neuroplastin)
- BZW1 (basic leucine zipper and W2 domains 1)
- PERP (p53 apoptosis effector related to PMP22)
- UBQLN1 (ubiquilin 1)
- EPCAM (epithelial cell adhesion molecule)
- ELF3 (E74 like ETS transcription factor 3)
- HNRNPA3 (heterogeneous nuclear ribonucleoprotein A3)
- RHEB (Ras homolog, mTORC1 binding)
- DNAJA1 (DnaJ heat shock protein family (Hsp40) member A1)
- IFRD1 (interferon related developmental regulator 1)
- ATL2 (atlastin GTPase 2)
- GNAS (GNAS complex locus)
- ZNRF3 (zinc and ring finger 3)
- ANKHD1 (ankyrin repeat and KH domain containing 1)
- RBM33 (RNA binding motif protein 33)
- USP3 (ubiquitin specific peptidase 3)
- TMEM123 (transmembrane protein 123)
- DIDO1 (death inducer-obliterator 1)
- FBXO11 (F-box protein 11)
- ABTB2 (ankyrin repeat and BTB domain containing 2)
- RSRC2 (arginine and serine rich coiled-coil 2)
- LUC7L3 (LUC7 like 3 pre-mRNA splicing factor)
- EZH2 (enhancer of zeste 2 polycomb repressive complex 2 subunit)
- RALY (RALY heterogeneous nuclear ribonucleoprotein)
- UBE2D3 (ubiquitin conjugating enzyme E2 D3)
- SET (SET nuclear proto-oncogene)
- MTMR3 (myotubularin related protein 3)
- STAG2 (STAG2 cohesin complex component)
- ARHGAP32 (Rho GTPase activating protein 32)
- KDM3A (lysine demethylase 3A)
- PDIA3 (protein disulfide isomerase family A member 3)
- MEF2A (myocyte enhancer factor 2A)
- DEK (DEK proto-oncogene)
- AFDN (afadin, adherens junction formation factor)
- TPT1 (tumor protein, translationally-controlled 1)
- UBE2H (ubiquitin conjugating enzyme E2 H)
- PCBP2 (poly(rC) binding protein 2)
- YWHAE (tyrosine 3-monooxygenase/tryptophan 5-monooxygenase activation protein epsilon)
- DDX5 (DEAD-box helicase 5)
- WAC (WW domain containing adaptor with coiled-coil)
- REL (REL proto-oncogene, NF-kB subunit)
- ECT2 (epithelial cell transforming 2)
- RAB10 (RAB10, member RAS oncogene family)
- EZR (ezrin)
- G3BP1 (G3BP stress granule assembly factor 1)
- YWHAQ (tyrosine 3-monooxygenase/tryptophan 5-monooxygenase activation protein theta)
- EPS8 (EGFR pathway substrate 8, signaling adaptor)
- VAPA (VAMP associated protein A)
- TCERG1 (transcription elongation regulator 1)
- RPS2 (ribosomal protein S2)
- EMP1 (epithelial membrane protein 1)
- NCKAP1 (NCK associated protein 1)
- CNOT4 (CCR4-NOT transcription complex subunit 4)
- KDM6A (lysine demethylase 6A)
- LRRFIP2 (LRR binding FLII interacting protein 2)
- CDK17 (cyclin dependent kinase 17)
- TXNRD1 (thioredoxin reductase 1)

Decreased expression (100):
- FTL (ferritin light chain)
- TMSB10 (thymosin beta 10)
- BCL2L1 (BCL2 like 1)
- GAPDH (glyceraldehyde-3-phosphate dehydrogenase)
- EGR1 (early growth response 1)
- NFAT5 (nuclear factor of activated T cells 5)
- VCL (vinculin)
- RPS19 (ribosomal protein S19)
- IFITM3 (interferon induced transmembrane protein 3)
- NDRG1 (N-myc downstream regulated 1)
- RPS21 (ribosomal protein S21)
- RPS13 (ribosomal protein S13)
- RPL8 (ribosomal protein L8)
- GOLGA4 (golgin A4)
- NCEH1 (neutral cholesterol ester hydrolase 1)
- EIF2S2 (eukaryotic translation initiation factor 2 subunit beta)
- MACC1 (MET transcriptional regulator MACC1)
- RPS6 (ribosomal protein S6)
- IFITM1 (interferon induced transmembrane protein 1)
- PSMA7 (proteasome 20S subunit alpha 7)
- PPDPF (pancreatic progenitor cell differentiation and proliferation factor)
- PRELID2 (PRELI domain containing 2)
- RPL32 (ribosomal protein L32)
- ESYT2 (extended synaptotagmin 2)
- EDN1 (endothelin 1)
- CST3 (cystatin C)
- RPLP2 (ribosomal protein lateral stalk subunit P2)
- P4HA1 (prolyl 4-hydroxylase subunit alpha 1)
- RPL23 (ribosomal protein L23)
- IFI27 (interferon alpha inducible protein 27)
- RPL28 (ribosomal protein L28)
- RPL36 (ribosomal protein L36)
- IFI6 (interferon alpha inducible protein 6)
- MAML2 (mastermind like transcriptional coactivator 2)
- RPL31 (ribosomal protein L31)
- ID1 (inhibitor of DNA binding 1)
- ROMO1 (reactive oxygen species modulator 1)
- RPS29 (ribosomal protein S29)
- MYOF (myoferlin)
- TNFRSF21 (TNF receptor superfamily member 21)
- WWC1 (WW and C2 domain containing 1)
- MX2 (MX dynamin like GTPase 2)
- H1-0 (H1.0 linker histone)
- PCSK5 (proprotein convertase subtilisin/kexin type 5)
- SRRM2 (serine/arginine repetitive matrix 2)
- CDC42BPA (CDC42 binding protein kinase alpha)
- RPS14 (ribosomal protein S14)
- MT2A (metallothionein 2A)
- RPL27 (ribosomal protein L27)
- MYO1E (myosin IE)
- FAT1 (FAT atypical cadherin 1)
- CLDN4 (claudin 4)
- MGAT5 (alpha-1,6-mannosylglycoprotein 6-beta-N-acetylglucosaminyltransferase)
- RPL19 (ribosomal protein L19)
- RPS15 (ribosomal protein S15)
- IMMP2L (inner mitochondrial membrane peptidase subunit 2)
- S100A9 (S100 calcium binding protein A9)
- ADM (adrenomedullin)
- ANKRD12 (ankyrin repeat domain 12)
- SLC2A1 (solute carrier family 2 member 1)
- ACBD3 (acyl-CoA binding domain containing 3)
- RPL35A (ribosomal protein L35a)
- SPRED2 (sprouty related EVH1 domain containing 2)
- VIM (vimentin)
- ATP5F1E (ATP synthase F1 subunit epsilon)
- SEC61G (SEC61 translocon subunit gamma)
- RPL38 (ribosomal protein L38)
- SLC20A2 (solute carrier family 20 member 2)
- RPL15 (ribosomal protein L15)
- RPS10 (ribosomal protein S10)
- ARHGAP42 (Rho GTPase activating protein 42)
- MT1X (metallothionein 1X)
- ZNFX1 (zinc finger NFX1-type containing 1)
- ZCCHC7 (zinc finger CCHC-type containing 7)
- CTDSPL (CTD small phosphatase like)
- CEMIP (cell migration inducing hyaluronidase 1)
- MICAL2 (microtubule associated monooxygenase, calponin and LIM domain containing 2)
- SP100 (SP100 nuclear body protein)
- CXXC5 (CXXC finger protein 5)
- EEF1D (eukaryotic translation elongation factor 1 delta)
- RPS11 (ribosomal protein S11)
- RPL12 (ribosomal protein L12)
- LOC112694756 (uncharaterized LOC112694756)
- NR6A1 (nuclear receptor subfamily 6 group A member 1)
- LATS2 (large tumor suppressor kinase 2)
- CEBPZ (CCAAT enhancer binding protein zeta)
- RPL35 (ribosomal protein L35)
- KTN1 (kinectin 1)
- CALU (calumenin)
- C6orf132 (chromosome 6 open reading frame 132)
- RPS27 (ribosomal protein S27)
- SHB (SH2 domain containing adaptor protein B)
- PAN3 (poly(A) specific ribonuclease subunit PAN3)
- UBXN4 (UBX domain protein 4)
- RAB5A (RAB5A, member RAS oncogene family)
- GSTP1 (glutathione S-transferase pi 1)
- PFDN1 (prefoldin subunit 1)
- TGFA (transforming growth factor alpha)
- RPS25 (ribosomal protein S25)
- SVIL (supervillin)
